Set: LJP006 MDAMB231 24H-A443654-0.12
Species: Homo sapiens
Database: Enrichr library LINCS L1000 Chem Pert
Set type: genes differentially expressed after treatment with a drug or compound
Resource: https://clue.io/

Up-regulated or higher (33):
KPNB1, SERPINB7, TMEM50A, S100A10, TNFRSF11B, KPNA2, PIP, SERPINB2, IFRD2, DDX39A, ZNF589, POU2AF1, BMP2, NEFL, RSRP1, HSPH1, GPNMB, HOPX, HOXA5, SLC1A1, DHRS7, IKZF1, SLC5A6, CALB1, LUC7L3,
SLC35F2, RGS5, SLC16A1, ARHGAP29, HLA-DQA1, NELL2, GAL, PROM1

Down-regulated or lower (70):
- AKR1C3 (aldo-keto reductase family 1 member C3)
- BEX3 (brain expressed X-linked 3)
- CANX (calnexin)
- CDH11 (cadherin 11)
- CHI3L1 (chitinase 3 like 1)
- CIRBP (cold inducible RNA binding protein)
- CLCN3 (Cl-/H+ antiporter 3)
- CNN3 (calponin 3)
- COL1A2 (collagen type I alpha 2 chain)
- CRISP3 (cysteine rich secretory protein 3)
- DDIT4 (DNA damage inducible transcript 4)
- DKK3 (dickkopf Wnt signaling pathway inhibitor 3)
- EPHB2 (EPH receptor B2)
- EPHX1 (epoxide hydrolase 1)
- ERAP2 (endoplasmic reticulum aminopeptidase 2)
- ETV1 (ETS variant transcription factor 1)
- EYA2 (EYA transcriptional coactivator and phosphatase 2)
- FBN1 (fibrillin 1)
- FGFR3 (fibroblast growth factor receptor 3)
- FXYD3 (FXYD domain containing ion transport regulator 3)
- GALNT10 (polypeptide N-acetylgalactosaminyltransferase 10)
- GDF15 (growth differentiation factor 15)
- GNG11 (G protein subunit gamma 11)
- GPC4 (glypican 4)
- GRAMD2B (GRAM domain containing 2B)
- HLA-B (major histocompatibility complex, class I, B)
- IER3 (immediate early response 3)
- IFI6 (interferon alpha inducible protein 6)
- IGFBP5 (insulin like growth factor binding protein 5)
- ITGB5 (integrin subunit beta 5)
- LAPTM4B (lysosomal protein transmembrane 4 beta)
- LGALS1 (galectin 1)
- LGALS3BP (galectin 3 binding protein)
- LRRC17 (leucine rich repeat containing 17)
- LTBP1 (latent transforming growth factor beta binding protein 1)
- MANSC1 (MANSC domain containing 1)
- MAPK13 (mitogen-activated protein kinase 13)
- MICAL2 (microtubule associated monooxygenase, calponin and LIM domain containing 2)
- MMP1 (matrix metallopeptidase 1)
- NCALD (neurocalcin delta)
- NREP (neuronal regeneration related protein)
- OLFM4 (olfactomedin 4)
- PAPSS2 (3'-phosphoadenosine 5'-phosphosulfate synthase 2)
- PDGFC (platelet derived growth factor C)
- PDGFRA (platelet derived growth factor receptor alpha)
- PDZRN3 (PDZ domain containing ring finger 3)
- PHLDA1 (pleckstrin homology like domain family A member 1)
- PPIC (peptidylprolyl isomerase C)
- PSMD4 (proteasome 26S subunit ubiquitin receptor, non-ATPase 4)
- RHOBTB3 (Rho related BTB domain containing 3)
- S100A2 (S100 calcium binding protein A2)
- S100A8 (S100 calcium binding protein A8)
- S100A9 (S100 calcium binding protein A9)
- SERPINE2 (serpin family E member 2)
- SKIC8 (SKI8 subunit of superkiller complex)
- SLC26A2 (solute carrier family 26 member 2)
- SOX9 (SRY-box transcription factor 9)
- SRGN (serglycin)
- STC1 (stanniocalcin 1)
- SULF1 (sulfatase 1)
- TGFBI (transforming growth factor beta induced)
- TIMP3 (TIMP metallopeptidase inhibitor 3)
- TNFSF10 (TNF superfamily member 10)
- TNS3 (tensin 3)
- TOX3 (TOX high mobility group box family member 3)
- TRIM22 (tripartite motif containing 22)
- WDTC1 (WD and tetratricopeptide repeats 1)
- WWTR1 (WW domain containing transcription regulator 1)
- ZCCHC24 (zinc finger CCHC-type containing 24)
- ZMAT3 (zinc finger matrin-type 3)
